Organism: Homo sapiens
Source: Harmonizome dataset Tahoe Therapeutics Tahoe 100M Perturbation Atlas
Set type: drug perturbation
Association: gene-drug perturbation associations by differential expression of gene following drug perturbation
Measurement: gene expression by RNA-seq

Increased expression (100):
- HIVEP2 (HIVEP zinc finger 2)
- NAV2 (neuron navigator 2)
- SPAG9 (sperm associated antigen 9)
- TRIO (trio Rho guanine nucleotide exchange factor)
- EEF1A1 (eukaryotic translation elongation factor 1 alpha 1)
- FN1 (fibronectin 1)
- TSC22D2 (TSC22 domain family member 2)
- SPTBN1 (spectrin beta, non-erythrocytic 1)
- MYH9 (myosin heavy chain 9)
- HELZ (helicase with zinc finger)
- RPL3 (ribosomal protein L3)
- ESYT2 (extended synaptotagmin 2)
- CNNM2 (cyclin and CBS domain divalent metal cation transport mediator 2)
- BACE2 (beta-secretase 2)
- DUSP10 (dual specificity phosphatase 10)
- OGA (O-GlcNAcase)
- FHIP1A (FHF complex subunit HOOK interacting protein 1A)
- KCNMA1 (potassium calcium-activated channel subfamily M alpha 1)
- GOLGA4 (golgin A4)
- FLNA (filamin A)
- NEK7 (NIMA related kinase 7)
- SPTAN1 (spectrin alpha, non-erythrocytic 1)
- USP9X (ubiquitin specific peptidase 9 X-linked)
- MKLN1 (muskelin 1)
- CEP250 (centrosomal protein 250)
- EPS8 (EGFR pathway substrate 8, signaling adaptor)
- KYNU (kynureninase)
- NT5C2 (5'-nucleotidase, cytosolic II)
- WTAP (WT1 associated protein)
- TXNRD1 (thioredoxin reductase 1)
- HUWE1 (HECT, UBA and WWE domain containing E3 ubiquitin protein ligase 1)
- ZBTB38 (zinc finger and BTB domain containing 38)
- HBS1L (HBS1 like translational GTPase)
- HDAC9 (histone deacetylase 9)
- NCKAP1 (NCK associated protein 1)
- DYNC1H1 (dynein cytoplasmic 1 heavy chain 1)
- BHLHE40 (basic helix-loop-helix family member e40)
- UGCG (UDP-glucose ceramide glucosyltransferase)
- PTPRJ (protein tyrosine phosphatase receptor type J)
- NRIP1 (nuclear receptor interacting protein 1)
- USP37 (ubiquitin specific peptidase 37)
- TRPM7 (transient receptor potential cation channel subfamily M member 7)
- CLTC (clathrin heavy chain)
- NUP153 (nucleoporin 153)
- HERC4 (HECT and RLD domain containing E3 ubiquitin protein ligase 4)
- PPP6R3 (protein phosphatase 6 regulatory subunit 3)
- FBXL7 (F-box and leucine rich repeat protein 7)
- MYOF (myoferlin)
- AHR (aryl hydrocarbon receptor)
- SMG1 (SMG1 nonsense mediated mRNA decay associated PI3K related kinase)
- ANLN (anillin, actin binding protein)
- MMAB (metabolism of cobalamin associated B)
- FMNL2 (formin like 2)
- ZFAND3 (zinc finger AN1-type containing 3)
- CRIM1 (cysteine rich transmembrane BMP regulator 1)
- TRA2A (transformer 2 alpha homolog)
- CNOT1 (CCR4-NOT transcription complex subunit 1)
- KDM6A (lysine demethylase 6A)
- CKAP5 (cytoskeleton associated protein 5)
- CENPF (centromere protein F)
- ADAM17 (ADAM metallopeptidase domain 17)
- JMJD1C (jumonji domain containing 1C)
- CCDC93 (CCC complex scaffolding subunit CCDC93)
- YBX1 (Y-box binding protein 1)
- SRP54 (signal recognition particle 54)
- NEDD4L (NEDD4 like E3 ubiquitin protein ligase)
- ARRDC3 (arrestin domain containing 3)
- ZC3HAV1 (zinc finger CCCH-type containing, antiviral 1)
- FNDC3B (fibronectin type III domain containing 3B)
- YWHAG (tyrosine 3-monooxygenase/tryptophan 5-monooxygenase activation protein gamma)
- ZNF451 (zinc finger protein 451)
- UBE2O (ubiquitin conjugating enzyme E2 O)
- YEATS2 (YEATS domain containing 2)
- TJP2 (tight junction protein 2)
- PLEC (plectin)
- SLC25A26 (solute carrier family 25 member 26)
- IARS1 (isoleucyl-tRNA synthetase 1)
- ABI1 (abl interactor 1)
- SLC41A2 (solute carrier family 41 member 2)
- EEF2 (eukaryotic translation elongation factor 2)
- HOOK2 (hook microtubule tethering protein 2)
- GARS1 (glycyl-tRNA synthetase 1)
- RBCK1 (RANBP2-type and C3HC4-type zinc finger containing 1)
- XPO1 (exportin 1)
- BLTP1 (bridge-like lipid transfer protein family member 1)
- SH3BP4 (SH3 domain binding protein 4)
- RBFOX1 (RNA binding fox-1 homolog 1)
- CDKAL1 (CDKAL1 threonylcarbamoyladenosine tRNA methylthiotransferase)
- SPSB1 (splA/ryanodine receptor domain and SOCS box containing 1)
- USP36 (ubiquitin specific peptidase 36)
- ECPAS (Ecm29 proteasome adaptor and scaffold)
- ERO1A (endoplasmic reticulum oxidoreductase 1 alpha)
- HIPK2 (homeodomain interacting protein kinase 2)
- GLS2 (glutaminase 2)
- SEC23A (SEC23 homolog A, COPII component)
- UVRAG (UV radiation resistance associated)
- CUL3 (cullin 3)
- HLA-C (major histocompatibility complex, class I, C)
- PPP1R10 (protein phosphatase 1 regulatory subunit 10)
- AFF1 (ALF transcription elongation factor 1)

Decreased expression (100):
VIM, CD44, GLIS3, VCL, GAPDH, FRMD4A, HLA-B, FTL, LDHA, MARCKS, IQCJ-SCHIP1, EGR1, ENO1, IER3, IGFBP3, EXT1, TPT1, BICC1, ZMYND8, B2M, SERPINE1, HLA-A, TMSB10, NDRG1, TPM4,
PGK1, IFIT3, RPS3, SPARC, PLIN2, GRIN2A, PTMA, HLA-E, ATRX, GPC6, RPS12, RPL37A, ITGA3, ABCA1, VCAN, PTPN12, IFITM3, MT2A, IFI6, CTSB, IFI16, ZFP36L1, BTG1, SLC38A1, ITGB1,
COL6A3, TFPI, BASP1, NAV1, CTSD, DCBLD2, TANC2, DIAPH2, ARL4C, RPL9, HMGA2, PDE10A, RAI14, HSP90B1, C3, IGFBP7, NAMPT, RPL36A, SOX5, ENO2, PAPPA, VMP1, ANKRD12, STAT1, RPS6,
PALLD, OSMR, STC1, ADM, SOD2, UBC, EGFR, RPS8, EIF1, KRT19, NABP1, RPS27A, CDH13, JUN, IMMP2L, IER2, COL1A1, THBS1, ANXA2, TPM1, RTN4, GNAS, LRRFIP1, EDIL3, EIF2AK2

Gene set: Temsirolimus_SNU-423
Temsirolimus perturbation in SNU-423 cell line (Tahoe Therapeutics)
